# CPC006 HEPG2 6H-6-diazo-5-oxo-l-norleucine-40.0

Organism: Homo sapiens
Source: Enrichr library LINCS L1000 Chem Pert
Set type: genes differentially expressed after treatment with a drug or compound
Resource: https://clue.io/

Up-regulated or higher (61):
- AAK1 (AP2 associated kinase 1)
- ACD (ACD shelterin complex subunit and telomerase recruitment factor)
- AKAP13 (A-kinase anchoring protein 13)
- ALDH18A1 (aldehyde dehydrogenase 18 family member A1)
- APMAP (adipocyte plasma membrane associated protein)
- APOOL (apolipoprotein O like)
- ATP2B2 (ATPase plasma membrane Ca2+ transporting 2)
- BBS4 (Bardet-Biedl syndrome 4)
- BCL2 (BCL2 apoptosis regulator)
- BFSP1 (beaded filament structural protein 1)
- CAD (carbamoyl-phosphate synthetase 2, aspartate transcarbamylase, and dihydroorotase)
- CCDC92 (coiled-coil domain containing 92)
- CCNC (cyclin C)
- CDC14B (cell division cycle 14B)
- CDC16 (cell division cycle 16)
- CDC42 (cell division cycle 42)
- CDK18 (cyclin dependent kinase 18)
- CEP104 (centrosomal protein 104)
- CERK (ceramide kinase)
- COPS7B (COP9 signalosome subunit 7B)
- CXCR4 (C-X-C motif chemokine receptor 4)
- CYP2E1 (cytochrome P450 family 2 subfamily E member 1)
- DICER1 (dicer 1, ribonuclease III)
- DNTTIP2 (deoxynucleotidyltransferase terminal interacting protein 2)
- DTNA (dystrobrevin alpha)
- EID1 (EP300 interacting inhibitor of differentiation 1)
- EIF4B (eukaryotic translation initiation factor 4B)
- FGFR4 (fibroblast growth factor receptor 4)
- FSD1 (fibronectin type III and SPRY domain containing 1)
- GBE1 (1,4-alpha-glucan branching enzyme 1)
- GCLC (glutamate-cysteine ligase catalytic subunit)
- HAVCR1 (hepatitis A virus cellular receptor 1)
- HLA-DRA (major histocompatibility complex, class II, DR alpha)
- HNRNPL (heterogeneous nuclear ribonucleoprotein L)
- HSPH1 (heat shock protein family H (Hsp110) member 1)
- HTR5A (5-hydroxytryptamine receptor 5A)
- HUNK (hormonally up-regulated Neu-associated kinase)
- HUS1 (HUS1 checkpoint clamp component)
- IFNA2 (interferon alpha 2)
- IFT122 (intraflagellar transport 122)
- IGHM (immunoglobulin heavy constant mu)
- IL16 (interleukin 16)
- KDM5B (lysine demethylase 5B)
- KIAA0319L (KIAA0319 like)
- KLHL20 (kelch like family member 20)
- LIMK2 (LIM domain kinase 2)
- MARS1 (methionyl-tRNA synthetase 1)
- NPRL3 (NPR3 like, GATOR1 complex subunit)
- NQO2 (N-ribosyldihydronicotinamide:quinone dehydrogenase 2)
- PDGFRA (platelet derived growth factor receptor alpha)
- PPP1R14B (protein phosphatase 1 regulatory inhibitor subunit 14B)
- PRPF18 (pre-mRNA processing factor 18)
- PSMD10 (proteasome 26S subunit, non-ATPase 10)
- PTN (pleiotrophin)
- SOS2 (SOS Ras/Rho guanine nucleotide exchange factor 2)
- STX1A (syntaxin 1A)
- TBC1D1 (TBC1 domain family member 1)
- TP53BP2 (tumor protein p53 binding protein 2)
- VIPAS39 (VPS33B interacting protein, apical-basolateral polarity regulator, spe-39 homolog)
- WASHC3 (WASH complex subunit 3)
- ZNF329 (zinc finger protein 329)

Down-regulated or lower (55):
- DNAL4 (dynein axonemal light chain 4)
- FMO2 (flavin containing dimethylaniline monoxygenase 2)
- CDX4 (caudal type homeobox 4)
- DNAJC4 (DnaJ heat shock protein family (Hsp40) member C4)
- POLR1G (RNA polymerase I subunit G)
- GUCY1B1 (guanylate cyclase 1 soluble subunit beta 1)
- DHRS2 (dehydrogenase/reductase 2)
- CENPS (centromere protein S)
- EID1 (EP300 interacting inhibitor of differentiation 1)
- RRN3 (RNA polymerase I transcription factor RRN3)
- DSCR4 (Down syndrome critical region 4)
- ESRRA (estrogen related receptor alpha)
- DMP1 (dentin matrix acidic phosphoprotein 1)
- AURKA (aurora kinase A)
- BCAT1 (branched chain amino acid transaminase 1)
- ACTL7A (actin like 7A)
- BRCA2 (BRCA2 DNA repair associated)
- ERLIN1 (ER lipid raft associated 1)
- HOXB8 (homeobox B8)
- IL21R (interleukin 21 receptor)
- PRB1 (proline rich protein BstNI subfamily 1)
- AP1M2 (adaptor related protein complex 1 subunit mu 2)
- BLM (BLM RecQ like helicase)
- RAB11B (RAB11B, member RAS oncogene family)
- SLC27A3 (solute carrier family 27 member 3)
- PUM2 (pumilio RNA binding family member 2)
- DPYD (dihydropyrimidine dehydrogenase)
- BRD4 (bromodomain containing 4)
- IGFALS (insulin like growth factor binding protein acid labile subunit)
- APOC4 (apolipoprotein C4)
- PSMC6 (proteasome 26S subunit, ATPase 6)
- ZNF862 (zinc finger protein 862)
- DNASE2 (deoxyribonuclease 2, lysosomal)
- FGA (fibrinogen alpha chain)
- CDHR1 (cadherin related family member 1)
- DPYSL4 (dihydropyrimidinase like 4)
- NOLC1 (nucleolar and coiled-body phosphoprotein 1)
- PHC1 (polyhomeotic homolog 1)
- PRDX6 (peroxiredoxin 6)
- ASCL3 (achaete-scute family bHLH transcription factor 3)
- GHITM (growth hormone inducible transmembrane protein)
- ATXN7L1 (ataxin 7 like 1)
- ZNF83 (zinc finger protein 83)
- GHRHR (growth hormone releasing hormone receptor)
- IL6ST (interleukin 6 cytokine family signal transducer)
- ZNF821 (zinc finger protein 821)
- HHEX (hematopoietically expressed homeobox)
- ZWILCH (zwilch kinetochore protein)
- NTRK2 (neurotrophic receptor tyrosine kinase 2)
- CASP10 (caspase 10)
- ADAR (adenosine deaminase RNA specific)
- CYLD (CYLD lysine 63 deubiquitinase)
- TEX41 (testis expressed 41)
- COL8A1 (collagen type VIII alpha 1 chain)
- CYP4F11 (cytochrome P450 family 4 subfamily F member 11)
